Organism: Homo sapiens
Source: Enrichr library LINCS L1000 Chem Pert
Set type: genes differentially expressed after treatment with a drug or compound
Resource: https://clue.io/

Up-regulated or higher (134):
- RREB1 (ras responsive element binding protein 1)
- ANK1 (ankyrin 1)
- ARHGAP25 (Rho GTPase activating protein 25)
- DSG2 (desmoglein 2)
- ALDH18A1 (aldehyde dehydrogenase 18 family member A1)
- HSPH1 (heat shock protein family H (Hsp110) member 1)
- DTNA (dystrobrevin alpha)
- CTF1 (cardiotrophin 1)
- HS3ST1 (heparan sulfate-glucosamine 3-sulfotransferase 1)
- ATP2B2 (ATPase plasma membrane Ca2+ transporting 2)
- HSP90B1 (heat shock protein 90 beta family member 1)
- LOXL3 (lysyl oxidase like 3)
- WDR26 (WD repeat domain 26)
- FPGS (folylpolyglutamate synthase)
- PKLR (pyruvate kinase L/R)
- CAP2 (cyclase associated actin cytoskeleton regulatory protein 2)
- CREB1 (cAMP responsive element binding protein 1)
- ALDOB (aldolase, fructose-bisphosphate B)
- FBL (fibrillarin rRNA 2'-O-methyltransferase)
- ARHGEF16 (Rho guanine nucleotide exchange factor 16)
- CYTH1 (cytohesin 1)
- EP300 (EP300 lysine acetyltransferase)
- GRN (granulin precursor)
- DCAF11 (DDB1 and CUL4 associated factor 11)
- AAK1 (AP2 associated kinase 1)
- ACTG1 (actin gamma 1)
- APEH (acylaminoacyl-peptide hydrolase)
- GMPPA (GDP-mannose pyrophosphorylase A)
- LDB1 (LIM domain binding 1)
- REEP4 (receptor accessory protein 4)
- ERGIC3 (ERGIC and golgi 3)
- DNTTIP2 (deoxynucleotidyltransferase terminal interacting protein 2)
- GGCX (gamma-glutamyl carboxylase)
- LYRM1 (LYR motif containing 1)
- RPL18 (ribosomal protein L18)
- CANT1 (calcium activated nucleotidase 1)
- ITPR2 (inositol 1,4,5-trisphosphate receptor type 2)
- B3GALT1 (beta-1,3-galactosyltransferase 1)
- SMC1A (structural maintenance of chromosomes 1A)
- HDC (histidine decarboxylase)
- SYNGR3 (synaptogyrin 3)
- AMZ2 (archaelysin family metallopeptidase 2)
- PPP4C (protein phosphatase 4 catalytic subunit)
- ARPC2 (actin related protein 2/3 complex subunit 2)
- INVS (inversin)
- SOX11 (SRY-box transcription factor 11)
- HCG4B (HLA complex group 4B)
- DICER1 (dicer 1, ribonuclease III)
- SOS2 (SOS Ras/Rho guanine nucleotide exchange factor 2)
- ANKRD12 (ankyrin repeat domain 12)
- ZNF586 (zinc finger protein 586)
- PPARG (peroxisome proliferator activated receptor gamma)
- STX1A (syntaxin 1A)
- NUSAP1 (nucleolar and spindle associated protein 1)
- LOXL1 (lysyl oxidase like 1)
- BCR (BCR activator of RhoGEF and GTPase)
- EPOR (erythropoietin receptor)
- CLDN7 (claudin 7)
- ATXN10 (ataxin 10)
- MOG (myelin oligodendrocyte glycoprotein)
- CLN3 (CLN3 lysosomal/endosomal transmembrane protein, battenin)
- CASKIN2 (CASK interacting protein 2)
- RBM15B (RNA binding motif protein 15B)
- PRKAG2 (protein kinase AMP-activated non-catalytic subunit gamma 2)
- NNT (nicotinamide nucleotide transhydrogenase)
- RPA1 (replication protein A1)
- GRM4 (glutamate metabotropic receptor 4)
- CEP76 (centrosomal protein 76)
- CD81 (CD81 molecule)
- CEP85 (centrosomal protein 85)
- ITGA2 (integrin subunit alpha 2)
- POLD4 (DNA polymerase delta 4, accessory subunit)
- MVB12B (multivesicular body subunit 12B)
- CCL25 (C-C motif chemokine ligand 25)
- HLTF (helicase like transcription factor)
- DR1 (down-regulator of transcription 1)
- ADH5 (alcohol dehydrogenase 5 (class III), chi polypeptide)
- WSB2 (WD repeat and SOCS box containing 2)
- RETREG2 (reticulophagy regulator family member 2)
- ASB4 (ankyrin repeat and SOCS box containing 4)
- KDM4A (lysine demethylase 4A)
- EIF4B (eukaryotic translation initiation factor 4B)
- C5 (complement C5)
- CDHR1 (cadherin related family member 1)
- DNAI2 (dynein axonemal intermediate chain 2)
- IFNA2 (interferon alpha 2)
- CTNND2 (catenin delta 2)
- PHKB (phosphorylase kinase regulatory subunit beta)
- AGK (acylglycerol kinase)
- IFNGR1 (interferon gamma receptor 1)
- PTK2B (protein tyrosine kinase 2 beta)
- HAVCR1 (hepatitis A virus cellular receptor 1)
- EDEM3 (ER degradation enhancing alpha-mannosidase like protein 3)
- HAX1 (HCLS1 associated protein X-1)
- AFF1 (ALF transcription elongation factor 1)
- CHRNA9 (cholinergic receptor nicotinic alpha 9 subunit)
- RNF34 (ring finger protein 34)
- CEP97 (centrosomal protein 97)
- CAPRIN1 (cell cycle associated protein 1)
- GLP2R (glucagon like peptide 2 receptor)
- ATP2C1 (ATPase secretory pathway Ca2+ transporting 1)
- ERLIN1 (ER lipid raft associated 1)
- TCERG1 (transcription elongation regulator 1)
- CCHCR1 (coiled-coil alpha-helical rod protein 1)
- DHX9 (DExH-box helicase 9)
- DDX18 (DEAD-box helicase 18)
- ATAD2 (ATPase family AAA domain containing 2)
- GJB5 (gap junction protein beta 5)
- IGHM (immunoglobulin heavy constant mu)
- CYP3A43 (cytochrome P450 family 3 subfamily A member 43)
- ABCA1 (ATP binding cassette subfamily A member 1)
- BNC2 (basonuclin zinc finger protein 2)
- PHGDH (phosphoglycerate dehydrogenase)
- CDK6 (cyclin dependent kinase 6)
- JMJD7 (jumonji domain containing 7)
- HEBP1 (heme binding protein 1)
- CD55 (CD55 molecule (Cromer blood group))
- PLS1 (plastin 1)
- B9D2 (B9 domain containing 2)
- AAGAB (alpha and gamma adaptin binding protein)
- ADSS2 (adenylosuccinate synthase 2)
- CIB2 (calcium and integrin binding family member 2)
- NPRL3 (NPR3 like, GATOR1 complex subunit)
- HLF (HLF transcription factor, PAR bZIP family member)
- CPS1-IT1 (CPS1 intronic transcript 1)
- P2RY13 (purinergic receptor P2Y13)
- ASRGL1 (asparaginase and isoaspartyl peptidase 1)
- MAIP1 (matrix AAA peptidase interacting protein 1)
- RAC2 (Rac family small GTPase 2)
- PKP3 (plakophilin 3)
- ARID1A (AT-rich interaction domain 1A)
- APBA1 (amyloid beta precursor protein binding family A member 1)
- C2CD5 (C2 calcium dependent domain containing 5)
- NPEPL1 (aminopeptidase like 1)

Down-regulated or lower (56):
ADM, AHR, AKR1C1, ALDH9A1, ALDOA, APLNR, ASAH1, ASCL1, ASS1, BBS7, BCAT1, BZW1, CDC16, CDC42BPA, CMPK1, CPNE3, DAG1, DDX3X, DDX47, DHRS12, DIPK2B, ECPAS, EYA2, GAP43, GMFB,
GNG5, GTF2E2, HFE, HTR2C, HTR3A, INHBA, ITCH, ITGA2B, ITM2B, KCNJ12, KIAA0319L, KIF17, KIFBP, KLHDC8A, LDAH, LOC100508797, MAPKAPK2, NOP14-AS1, NRP1, NTRK2, NUS1P3, PDE4DIP, PGM5, PTPRF, RAB11FIP2,
RBM6, RECK, SGF29, STAT5B, WASF3, ZNF10

Gene list: CPC006 LOVO 6H-BRD-K52075040-44.4
